TLE4
Homo sapiens, Harmonizome dataset CM4AI KOLF21J CRISPRi Gene Perturbation Atlas

transducin-like enhancer of split 4.  (NCBI Entrez Gene Database, 7091)

Set type: gene perturbation
Association: gene-gene perturbation associations by differential expression of gene A following perturbation of gene B
Measurement: gene expression by RNA-seq

Increased expression (230):
SEPTIN12, DNAH12, MIP, SRMS, FAM167A, SLC9C2, CLEC9A, ROPN1L, COL20A1, POPDC2, OR2AT4, NPSR1, DGAT2L6, BPIFC, INHBA, STRIT1, SFTA2, CSP2, TLE6, OCSTAMP, ARMH2, APOA1, TUBA3D, HHEX, EPPIN,
CNTNAP4, PDYN, IL22RA1, SLC46A3, KNG1, FPR3, MS4A6E, NTRK1, TMPRSS11F, CLEC19A, UCP1, OR1L6, LCN10, CPB1, CLEC5A, ATP8B4, TCP11, C1GALT1C1L, TREML4, PTK6, GNAT2, LOC124905976, HBA1, PAX8, FOLR2,
SLC30A2, TNFSF10, PBOV1, FBLN5, CA1, TRPV6, KRT78, LOC114841035, SQOR, YPEL4, AK7, GPR33, VGLL1, SPCS2, ELOVL3, FMO2, ASB9, MYOCOS, CCN6, CCDC198, THSD8, EXOC1L, LOC122526780, INSYN1, CTXND1,
GSG1L2, TMEM270, GSTT4, RTL5, ASB4, MIOX, SH3TC2, TPTE, IL5, STXBP4, CNTN6, UROC1, ANXA13, OLAH, FOSL2, RUNX3, INSRR, S100G, FOXC1, WNT16, OR52E5, TBX10, HTR3E, ARL14EPL, GATA6,
GDF9, FAM131C, TRIM63, CARD9, MPC1L, MRLN, RETNLB, CLRN1, CXCR5, CYP1A1, CAMK2B, ERICH6B, SLC32A1, CLEC7A, SERPIND1, CEACAM16, C9orf50, PTGDR, TMIGD2, TMIGD3, MAPK11, TRIM29, PRSS57, TCF21, KPNA7,
GOLGA6B, ADAM7, SLC52A1, SIGLEC15, CA5A, CCNI2, CSF1R, CLUL1, KCNA2, KCNA7, CASQ1, ZPBP, AICDA, KCNV1, PTPN20, C11orf16, TCP11X2, APOC3, MAB21L3, NUPR1, VWA3B, ISL1, THBD, TBX1, LRRC26,
SP100, ITPKA, MS4A12, THEM5, SLCO1C1, PLA2G10, ANXA1, IL23R, KCNK15, HRG, SNAI2, MEIG1, STOML3, TMEM88, TMEM176A, GSDMC, GCM2, HHIPL2, PRDM13, SLC39A12, GH1, TMC3, OIT3, ZNF804B, FGF10,
RERGL, SLITRK6, XCR1, CHRM1, NLRP12, SPAST, ASB14, C1QTNF12, TMPPE, ANKRD42, SH3GLB2, JAML, SPACA9, TBC1D23, WSB1, SDCBP2, PPP2R5A, SLC16A14, C17orf78, LOXL2, CHTF18, CERT1, PATZ1, ZNF793, SRSF10,
BRINP3, CSTB, CFAP126, TIMMDC1, LOC112694756, ATOH1, C8orf58, HEXIM1, KBTBD7, DOCK4, METTL1, TEC, UBE2J1, PCID2, PROS1, FAM177A1, ABI2, ERVMER34-1, INAVA, GSN, NOS3, MEOX2, EEPD1, ADCYAP1R1, SNX17,
NBPF10, KLHL11, RAB35, DMAC2L, NDOR1

Decreased expression (99):
PGBD4, EPHA10, SYT4, KCNJ11, MAMSTR, PPP4R2, C16orf54, ASCL3, CRELD2, PVALEF, SNTN, STARD5, AMER2, KLHL25, CASS4, WAS, TNFSF9, CFAP157, KY, MISO1, PELI3, PARVG, C1QL2, OR2A14, NXPE1,
RP1L1, PCDHB4, RPL3L, TDRD5, CPSF1, EFCAB9, SLC38A8, VWA3A, OPTC, ITGB8, EPHA5, PLA2G2C, SMIM18, KLHDC1, MYO15A, CTSZ, SYT3, THOP1, PTCH2, RPL36AL, CPA2, SYTL5, H2AC11, KLHL18, TLE4,
SYNPO, TMEM170B, RCOR2, AMFR, TOMM6, PFN1, CDH22, TRIM66, ZFAND5, WDR5B, AQP3, SHBG, ALS2CL, EFNB1, INSYN2A, PAGR1, SENP6, RAD17, MPDU1, SCAND1, SHF, MRPL32, CYP27A1, RGPD8, ACHE,
FSD2, EVI5L, ZNF234, PRCD, IDH3G, NOL8, USP21, TIMP1, AFTPH, GAB1, TRAPPC2B, PIK3AP1, P4HB, TLCD5, MZT2A, ERCC2, LOC728743, GEMIN7, GBE1, TMEM160, ANKRD54, MRPS26, CHST10, ICA1
